# TCF19 (DataSet_03_383)

Organism: Homo sapiens
Source: KnockTF
Method: differential expression after knockdown or knockout of a transcription factor or cofactor; direction is not given

Most changed genes, in the source's order (500):
SERPINB2, FOXJ1, MAB21L4, SEPT5-GP1BB, SERPINA4, TFEC, ROS1, STK32A, CCDC30, CKMT1A, PGLYRP2, IL1RAPL1, MACROH2A2, C2orf78, CSF2RB, PHYHIPL, EPGN, VGLL1, AMPH, HCN3, MPO, TRIML2, LOC100289650, UOX, LOC115110,
ISM2, SLC16A11, ATF6B, DIO3, TMPRSS11E, IGFL1, HLA-J, USP50, IBSP, SELE, MIR1205, MSMB, PRSS50, ARX, UTS2R, PAPPA, SLC27A3, PGK2, CLDN22, CKMT1B, CXCL5, TDRD12, CD36, PTPRO, ADRA2B,
PRRT4, KCNH5, ENPP6, NOL4, KCNH2, C20orf141, HSP90AB4P, CYS1, SVOP, CALML6, C2CD4A, CNKSR2, LYG2, CLCA4, THEM5, IL17C, FLG, C11orf42, KRT9, SPRR2C, SYN2, KLK12, CFTR, TCIM, PCDH15,
CSAG2, H1-5, STXBP6, ANKRD20A4P, FOLR3, ECSCR, BAAT, CD4, OR2AE1, MMP23A, CYP24A1, CLDN24, WNT10A, SPDEF, SNORA70F, SLC5A4, TLX1, VSIG8, ZPLD1, CRISP3, POSTN, PTGIS, PSG8, LPL, NPBWR1,
CYTIP, CNBD1, CALR3, MIR646HG, APOA1, CHST1, TDRD9, CNN1, ACTL8, FCRLA, RARRES1, SNORA28, ANTXRL, HCN4, RRAD, SERPINB13, GIMAP6, SLC6A12, CYP1A2, STOML3, GRIP2, CRYGN, GTSF1, GALR2, NCKAP1L,
IL17REL, KATNAL2, HAS3, DSCAML1, GLYATL1, RSPH4A, KRT16P3, LRRC26, HOXB2, WFDC10A, ZFP42, PLGLB1, INHBB, CRB1, UROC1, CALCR, ARGFXP2, IL6, SNORA20, KCNK15, SRGN, KRT6B, TEX11, CD79A, IL18RAP,
SPINK6, KL, PDX1, GP5, GPX2, ASPDH, SHC4, AKAP19, MIR623, FRMPD1, RSPH6A, LGI3, CXCL10, SLC13A4, ITGB3, LYZ, MUC5B, CFAP141, MFAP5, FAM153A, ST8SIA1, ACTC1, SCN5A, MIR559, E2F2,
CYP27C1, RRN3P2, CTAGE9, CIB4, AXIN2, THSD7A, NRCAM, FAM43B, SCARF1, ADAM32, KNDC1, DHRS9, BTBD17, KCNJ6, PRSS33, CH25H, LAMB4, SLC26A5, NUDT10, ARL17B, SHISAL2A, VPREB3, CFAP97D1, GNG8, CDRT15P3,
AGXT, CKMT2, PDZD4, ADAMTSL1, PCDH19, GDPD2, TRIM49, MIR548J, HPDL, DNAH17, CLDN18, UNC13A, MIR936, VASN, FBXW10, TMEM121, ANKRD20A1, H1-6, SPATA31G1, NEUROG1, SIRPD, CXorf58, TYRO3P, RYR3, LCP1,
LSAMP, GARIN2, SHISA9, KCNF1, CHI3L2, GPA33, EEF1DP3, SLC17A9, ANKFN1, RAD51AP2, MIR563, CCDC81, MMP12, CD1D, DPYSL4, BST1, NBPF4, SNORD11, PLA1A, DHRS2, TRIM54, XG, CAPN11, ZG16B, RFPL1S,
CT62, BFAR, FAM177B, CTSE, LOC284648, MIR938, VWA5B2, INCA1, MAFA, AQP6, MYL4, C1orf105, CAND2, KRT6C, SMAD6, DOC2B, TAF7L, H2BC14, ADAMTS5, CCDC39, FGF22, ELN, SLC26A7, ERBB4, DHRS11,
SERPINA3, CD53, C10orf62, CACNA1B, ABCB4, RGS4, CTCFL, ACE, TMEM132B, CST8, CGA, GPR34, NXPH1, ACTN3, CD69, ADAMTS10, ADCY10, ARSH, CETP, RLBP1, MMP9, LOC643387, COL11A1, KIF25, RNASE6,
EPHB1, OR2A20P, PIK3CG, EGR3, H4C2, MIR3662, DACT2, MYO3B, NOX4, PROM1, MIOX, CXXC4, IL11, DNAJA3, GRID1, ZAR1L, FRMD7, ZNF808, EPHX3, KRT34, ACSBG1, B3GAT2, CC2D2B, SPMAP2, ZSCAN4,
IL24, CD7, WFIKKN2, LINC02875, SGIP1, RGPD2, TBC1D3, ARHGDIG, TSSK3, H1-1, ANKRD7, PRMT8, MIR1207, MAPK4, TRIM67, TNNI2, SOX10, DNALI1, SLAMF7, ARRDC5, LCE1E, NR5A1, ABCB11, INHBC, AACSP1,
APC, FZD8, P2RX3, CA3, ABCD2, KCNJ10, ATOH8, DPYS, RARRES2, DYDC2, TEX21P, AKR1B1, WFDC5, NLRP11, ST6GALNAC1, LOC441204, FOXD4L1, NOTUM, CRTAC1, GREB1L, PXT1, SSTR3, HIGD1C, COL6A5, SLC10A4,
SUN3, GARIN1B, PRRX2, CCDC144BP, GPHA2, MTTP, LUM, CACNA1D, RHBDL3, RXFP4, HSFX1, HAAO, FMO9P, WNT5B, C1QTNF4, FLRT3, SPANXC, RTL9, TMPRSS7, CYB5A, AKNAD1, KRT82, POLR1H, COL24A1, TYR,
FBP1, EPOP, ZC3H12D, SPDYE5, PSMC4, NAALADL1, ANGPTL7, GPC5, MIR3665, LOC400685, IGFBP2, KRT14, H3C3, LZTS1, LOC145474, FYB2, DIO1, SPATC1, PWWP3B, PBX2, PKD1L1-AS1, THY1, ST8SIA5, MIR3619, FER1L6,
CORT, GCKR, MSH4, RAB40A, TLE2, NOG, GRM4, DLL3, PIK3R6, USH2A, PHETA2, ZAP70, KCNG3, KRT16P2, FGF17, SLC2A14, MIR3127, SNORA37, TMEM220, FILIP1, FAT3, PI16, BEND4, GUCA1A, PSD2,
GPC3, SIGLEC15, CCNP, SERPINA1, FGFBP1, CTSO, CHRNA6, NTS, HFM1, FUNDC2P2, TAS2R3, MYPN, GPBAR1, NMRAL2P, CADM2, COX7A1, AADAC, FAM78B, MADCAM1, SLC26A4, LIN28B, IDO2, GPRC5D, KREMEN2, FAM151B,
SLC39A12, NTN3, OXGR1, ID3, BHMT2, ARHGAP20, NEURL3, SNORD65, ALDH8A1, HSPB7, RELN, TYMP, MIR2116, SNORD12B, LOC541473, KLRD1, ASPG, LCP2, HEPACAM2, C2CD4C, TMEM176B, KCNK9, COL15A1, TNFRSF4, C3AR1
